# CPC006 PL21 6H-parthenolide-10.0

Organism: Homo sapiens
Source: Enrichr library LINCS L1000 Chem Pert
Set type: genes differentially expressed after treatment with a drug or compound
Resource: https://clue.io/

Up-regulated or higher (100):
AASS ABHD2 ADAMTS8 ADCK2 AKAP8L ANGEL2 ANKRD26 ANP32A AOX1 AP3S2 APOBEC3G ARHGAP19 ARHGAP22 ARHGAP35 ARHGEF6 ARID1A ATG13 ATP6V0A2 AVEN BCAT2 BCR BDH2 BLK BMAL1 BMP7
BRD3OS CAPRIN1 CCDC25 CCDC91 CCL25 CCNA2 CCNC CCR3 CEP104 CEP76 CHML CLEC16A CNOT3 CNOT8 COL1A1 CYP2D6 CYP46A1 DDB2 DHRS2 DICER1 DLEC1 DTL EN1 ERG ESD
ESR1 FBXL12 GPX3 GTF2H3 HAVCR1 HHEX HIGD1B HNF4G HOMER2 HSPH1 IFI44L IFNA2 IGHM IGKC INF2 IRS1 ITGB3 JPT2 KIRREL1 KLHL21 LRFN4 LSM14A MAP3K7CL MARS1 MELK
MPC2 MTERF3 MYG1 NR0B1 NR0B2 NRG1 NRXN3 NTRK2 OR7C1 PKP3 PLCE1 PRNP PTK2B RABL6 RASGRP2 RFC2 SIGLEC8 SLC27A3 SMG7-AS1 SPACA9 SYNGR3 TAF4 TCF3 TPI1 ZDHHC6

Down-regulated or lower (66):
- ICAM3 (intercellular adhesion molecule 3)
- HEMK1 (HemK methyltransferase 1, mitochondrial release factors N(5)-glutamine)
- GABRR2 (gamma-aminobutyric acid type A receptor subunit rho2)
- GATA3 (GATA binding protein 3)
- LPGAT1 (lysophosphatidylglycerol acyltransferase 1)
- EXOSC2 (exosome component 2)
- CPNE6 (copine 6)
- PVR (PVR cell adhesion molecule)
- NR2E3 (nuclear receptor subfamily 2 group E member 3)
- EXOSC4 (exosome component 4)
- UBE3C (ubiquitin protein ligase E3C)
- CHN2 (chimerin 2)
- NRAS (NRAS proto-oncogene, GTPase)
- HNRNPH2 (heterogeneous nuclear ribonucleoprotein H2)
- KCTD14 (potassium channel tetramerization domain containing 14)
- ZNF821 (zinc finger protein 821)
- ARF1 (ARF GTPase 1)
- CASP3 (caspase 3)
- EXTL3 (exostosin like glycosyltransferase 3)
- DNAJC9 (DnaJ heat shock protein family (Hsp40) member C9)
- LBP (lipopolysaccharide binding protein)
- CHMP6 (charged multivesicular body protein 6)
- YWHAB (tyrosine 3-monooxygenase/tryptophan 5-monooxygenase activation protein beta)
- CLDN18 (claudin 18)
- COMT (catechol-O-methyltransferase)
- EPB41L2 (erythrocyte membrane protein band 4.1 like 2)
- HTR5A (5-hydroxytryptamine receptor 5A)
- DPP6 (dipeptidyl peptidase like 6)
- SRCAP (Snf2 related CREBBP activator protein)
- PIK3R3 (phosphoinositide-3-kinase regulatory subunit 3)
- BNC2 (basonuclin zinc finger protein 2)
- BCL7A (BAF chromatin remodeling complex subunit BCL7A)
- JADE2 (jade family PHD finger 2)
- DUSP4 (dual specificity phosphatase 4)
- XBP1 (X-box binding protein 1)
- CDK2 (cyclin dependent kinase 2)
- BLMH (bleomycin hydrolase)
- ARTN (artemin)
- ASMT (acetylserotonin O-methyltransferase)
- PIK3C3 (phosphatidylinositol 3-kinase catalytic subunit type 3)
- ASGR2 (asialoglycoprotein receptor 2)
- RTN2 (reticulon 2)
- APOBR (apolipoprotein B receptor)
- C2 (complement C2)
- LILRA6 (leukocyte immunoglobulin like receptor A6)
- ELF4 (E74 like ETS transcription factor 4)
- COL19A1 (collagen type XIX alpha 1 chain)
- USP22 (ubiquitin specific peptidase 22)
- CAPN6 (calpain 6)
- TLE6 (TLE family member 6, subcortical maternal complex member)
- DGKA (diacylglycerol kinase alpha)
- CTAG2 (cancer/testis antigen 2)
- COBLL1 (cordon-bleu WH2 repeat protein like 1)
- BRCA2 (BRCA2 DNA repair associated)
- SMNDC1 (survival motor neuron domain containing 1)
- DDR1 (discoidin domain receptor tyrosine kinase 1)
- ABHD2 (abhydrolase domain containing 2, acylglycerol lipase)
- RGS10 (regulator of G protein signaling 10)
- GNAS (GNAS complex locus)
- CD320 (CD320 molecule)
- CALML5 (calmodulin like 5)
- FBN1 (fibrillin 1)
- ZNF83 (zinc finger protein 83)
- EGR1 (early growth response 1)
- GABRE (gamma-aminobutyric acid type A receptor subunit epsilon)
- ZNF451 (zinc finger protein 451)
